Organism: Homo sapiens
Source: Harmonizome dataset LINCS L1000 CMAP Chemical Perturbation Consensus Signatures
Set type: small molecule perturbation
Association: gene-small molecule associations by differential expression of gene following small molecule perturbation
Measurement: gene expression by L1000 assay

Increased expression (38):
- CTIF (cap binding complex dependent translation initiation factor)
- DHDDS (dehydrodolichyl diphosphate synthase subunit)
- DNTTIP2 (deoxynucleotidyltransferase terminal interacting protein 2)
- STYXL1 (serine/threonine/tyrosine interacting like 1)
- TLX1 (T cell leukemia homeobox 1)
- ZNF197 (zinc finger protein 197)
- REPIN1 (replication initiator 1)
- ZNF250 (zinc finger protein 250)
- EDIL3 (EGF like and discoidin domains 3)
- TMEM151B (transmembrane protein 151B)
- LRRC75B (leucine rich repeat containing 75B)
- ZNF16 (zinc finger protein 16)
- ST8SIA1 (ST8 alpha-N-acetyl-neuraminide alpha-2,8-sialyltransferase 1)
- BCAS1 (brain enriched myelin associated protein 1)
- RAB11FIP5 (RAB11 family interacting protein 5)
- LIMS2 (LIM zinc finger domain containing 2)
- GP2 (glycoprotein 2)
- CXCR6 (C-X-C motif chemokine receptor 6)
- ASIC1 (acid sensing ion channel subunit 1)
- TBCA (tubulin folding cofactor A)
- CSNK1G2 (casein kinase 1 gamma 2)
- IFT27 (intraflagellar transport 27)
- HYAL4 (hyaluronidase 4)
- TTC9 (tetratricopeptide repeat domain 9)
- NR2F1 (nuclear receptor subfamily 2 group F member 1)
- MBD5 (methyl-CpG binding domain protein 5)
- PEX7 (peroxisomal biogenesis factor 7)
- SART3 (spliceosome associated factor 3, U4/U6 recycling protein)
- PAK6 (p21 (RAC1) activated kinase 6)
- SLITRK2 (SLIT and NTRK like family member 2)
- RGS1 (regulator of G protein signaling 1)
- DLG3 (discs large MAGUK scaffold protein 3)
- CDK5RAP2 (CDK5 regulatory subunit associated protein 2)
- PARVA (parvin alpha)
- RARRES2 (retinoic acid receptor responder 2)
- NCF4 (neutrophil cytosolic factor 4)
- HPX (hemopexin)
- CBLN1 (cerebellin 1 precursor)

Decreased expression (28):
- IKZF1 (IKAROS family zinc finger 1)
- KCNK13 (potassium two pore domain channel subfamily K member 13)
- MOGAT2 (monoacylglycerol O-acyltransferase 2)
- IL10 (interleukin 10)
- SLC27A3 (solute carrier family 27 member 3)
- GAB2 (GRB2 associated binding protein 2)
- CALCR (calcitonin receptor)
- CCNJ (cyclin J)
- SIGLEC7 (sialic acid binding Ig like lectin 7)
- GHRHR (growth hormone releasing hormone receptor)
- RAD21L1 (RAD21 cohesin complex component like 1)
- ITCH (itchy E3 ubiquitin protein ligase)
- GH1 (growth hormone 1)
- GFI1B (growth factor independent 1B transcriptional repressor)
- LILRP2 (leukocyte immunoglobulin-like receptor pseudogene 2)
- RNF122 (ring finger protein 122)
- CSHL1 (chorionic somatomammotropin hormone like 1)
- PHF14 (PHD finger protein 14)
- RAP1GAP2 (RAP1 GTPase activating protein 2)
- NCKAP1L (NCK associated protein 1 like)
- ADM2 (adrenomedullin 2)
- TAL1 (TAL bHLH transcription factor 1, erythroid differentiation factor)
- ARHGEF38 (Rho guanine nucleotide exchange factor 38)
- EHBP1L1 (EH domain binding protein 1 like 1)
- SIGLEC9 (sialic acid binding Ig like lectin 9)
- SSX7 (SSX family member 7)
- GIPC2 (GIPC PDZ domain containing family member 2)
- LTB4R (leukotriene B4 receptor)

Gene set: BRD-K49333293
